Organism: Mus musculus
Source: Enrichr library HDSigDB Mouse 2021
Set type: gene signatures collected for Huntington's disease research
Resource: https://www.hdinhd.org/

Genes (186):
A2m, Acadm, Ace, Acly, Add3, Adgrl2, Agtr2, Anxa1, Anxa2, Arpc1b, Atf3, Atp2b2, Atp6v1b2, Bcat1, Bhlhe40, Bhlhe41, Bin1, Btg2, Bub1b, C2cd4a, C2cd4b, Calml4, Calr, Casp2, Casp3,
Ccnb1, Cd151, Cdh22, Cdk1, Cdkn1a, Cfap97, Cish, Ckb, Cnga4, Cntf, Col1a1, Col5a1, Coxfa4l2, Crcp, Csrp3, Ctsl, Cxcl14, Dclk1, Dgka, Dll3, Dnmt1, Dusp1, Dusp6, Dut, Eaf1,
Egr1, Ehd4, Emp1, Eno1b, Errfi1, Ezr, Fam162a, Fkbp11, Fkbp1a, Flnc, Fosl1, Fxyd2, Fzd1, G0s2, Gabra3, Gadd45a, Gata3, Gch1, Gdf15, Gfap, Gfy, Gnas, Gpc6, Grina, Gstm2,
Gstm7, H2ac23, H2az2, Hbegf, Hmga1, Hmgb2, Hoxc8, Hspa1a, Hspa1b, Hspa1l, Hspa5, Hspb1, Id1, Idh2, Ier3, Ifrd1, Ilkap, Immt, Jun, Jund, Kcnc4, Kcnk3, Kifc5b, Klf4, Klf6,
Krt18, Krt8, Lama5, Lgals3, Lmna, Lpl, Map1a, Map2, Map3k8, Mapk9, Mcm6, Mcm7, Mdm2, Msh2, Msn, Mtmr10, Mvp, Myadm, Mybpc1, Nat8f6, Ndrg2, Nfib, Nfkbia, Ninj1, Nr2f2,
Nr3c1, Nrn1, Nup54, Nxph4, Pam, Pcna, Phox2a, Plat, Plaur, Pold1, Polr3k, Ppp1r15a, Prdx6, Prkar1b, Psat1, Psmb9, Pttg1, Rab3c, Racgap1, Rala, Rasa2, Rcn3, Rdh10, Ret, Rhob,
Ripk3, Rpa2, Rpa3, Rps6ka1, Rrad, S100a10, S100a4, Sct, Sdc1, Sdcbp, Sh2b3, Slc15a4, Slc29a1, Slc41a2, Slc6a6, Slc75a1, Spr, Srd5a1, Sstr5, Stmn4, Sult2a2, Syt4, Timeless, Tmem53, Tmpo,
Top2a, Ttr, Tuba4a, Txnip, Uck2, Ung, Vat1, Vegfd, Vgf, Wdr62, Ywhag

Set: HD Markers In Rat PC12 Cells GSE2602
Study: GSE2602
